Organism: Homo sapiens
Source: CM4AI KOLF21J CRISPRi Gene Perturbation Atlas, Harmonizome

Up-regulated genes (285):
ABI1 ACADSB ACOX2 ADAM29 ADARB1 ADCK5 ADGRD1 ADGRG5 ADH5 ADRA2A ALOX12 ANAPC15 ANGPTL6 ANKFN1 ANO3 ANXA9 AP3S2 AQP8 ARHGDIB ART1 ASB13 ASB14 ASMT ATF3 ATG9B
ATP10B ATP7B ATXN7L2 B3GALT6 BATF2 BEST1 BHMT BMP2 BMP8A BNIP2 BOK BSND BTBD16 BTC BTNL3 BTNL9 BZW1 C10orf90 C10orf95 C11orf96 C17orf107 C1orf141 C5AR1 C6orf52 CA3
CABP7 CALCR CARD9 CASQ1 CATIP CATSPERD CCDC154 CCDC194 CCDC78 CCNA1 CD160 CDH10 CDK6 CFAP107 CFAP119 CFAP299 CFAP52 CFAP74 CH25H CHADL CHCT1 CHRNA10 CLDN2 CLEC18C CLEC4G
CNR2 COL20A1 CPLANE2 CPLX1 CPN1 CREG2 CXCL14 CXCR4 CYP26B1 CYP27B1 CYP2C18 DAND5 DCLK3 DGCR6 DNAI7 DNAJA4 DPH1 DRD3 DYRK4 ECHDC1 EFCAB8 EGF EGR1 EID3 ENKUR
ENTPD5 EPCIP ERVFRD-1 F5 FAM163A FAM170A FAM216B FAS FBN3 FLNC FLRT1 FNIP2 FXYD2 FYB1 GADL1 GAGE10 GALNT15 GAPDHS GCKR GDPD3 GGACT GLIS1 GLYATL1B GPA33 GPR141
GPR82 GRIA2 GRIN2C GRIN3B GSTM5 H2BC15 H4C13 HAPSTR2 HDHD3 HEPHL1 HHATL HIPK4 HLCS HSPA12A IGFL4 IL20RB IL37 JHY JOSD2 KCNAB1 KCNJ4 KCNK12 KCNMB2 KRTAP2-3 KRTAP5-11
KRTCAP3 LDHC LDLRAD2 LEKR1 LEPROTL1 LRRC38 LRRC66 LRRK2 LRRN3 LRRTM4 LY6G5C MAL MAP3K7 MBD4 MCM8 MCTP1 MEGF10-DT MEIOSIN MEP1A MET MID2 MMP28 MYBPHL MYO15A MYO7A
MYOCOS MYOZ1 NAGPA NFILZ NOS2 NSG2 NSL1 NT5DC4 NUBP2 NUDT18 NUF2 NUP35 NXPE4 NYX OAT OR10A2 OR1F1 OR2A14 OR2V2 OTP OTUD6A P2RX6 P3H4 PAG1 PAQR9
PCDH17 PCDHA6 PCDHGA2 PCDHGB7 PIK3C2A PLCB4 PLEKHN1 PLET1 PLPP4 PNPLA1 PRICKLE3 PRPF3 PTGDS QRFPR RAB36 RAD21 RASD2 RBM34 RBM46 RMND5A RNF130 RNF166 RNF8 ROPN1B RP1L1
RRAGA SAMD15 SCGB2B2 SCIMP SCML2 SERPINE3 SERTM1 SEZ6L SHKBP1 SIGLEC1 SLC1A5 SLC22A25 SLC35G1 SLC6A7 SMIM35 SNTB1 SPAG4 SPATA24 SPEGNB SPMIP2 SSBP3 SSUH2 STRC STXBP4 SYT7
SYTL4 TBC1D24 TBC1D31 TERB1 TEX48 TFPI TGFB1I1 TMEM40 TMPPE TMPRSS11D TMPRSS11E TNFSF13B TPTE2 TRAF4 TRIM11 TRIM17 TRIM74 TSSK6 TTC9 UGGT1 UPB1 UPP2 UTS2B VCX VSTM5
WDFY4 WIPF1 WNT2B XK ZCCHC14 ZMYND10 ZNF280C ZNF510 ZNF853 ZSCAN5B

Silenced gene: GTF2H2
